CALCOCO2
Homo sapiens, Harmonizome dataset CM4AI KOLF21J CRISPRi Gene Perturbation Atlas

calcium binding and coiled-coil domain 2. This gene encodes a coiled-coil domain-containing protein. The encoded protein functions as a receptor for ubiquitin-coated bacteria and plays an important role in innate immunity by mediating macroautophagy. Alternatively spliced transcript variants encoding multiple isoforms have been observed for this gene. [provided by RefSeq, May 2012] (NCBI Entrez Gene Database, 10241)

Set type: gene perturbation
Association: gene-gene perturbation associations by differential expression of gene A following perturbation of gene B
Measurement: gene expression by RNA-seq

Increased expression (254):
RRH, HAPLN2, HPCAL4, CLNK, CLIC5, ZNF703, TNFSF13, TUBA3D, PAX5, TBXA2R, CACNG2, EPO, SCT, CCDC121, SDS, CD96, ATP1A4, PASD1, ATP13A4, CSP2, PHF24, VCX, MMP28, WNT3A, CD93,
XPNPEP2, SRL, TM4SF1, PCDHGB3, VTN, TNNI1, PGAM4, SLC46A3, CEMP1, CHADL, LIX1, SCG2, TREM2, TRH, NOD2, SFTPB, ZNF556, OCSTAMP, DPPA3, ANKK1, IL2RG, PODNL1, MPP4, KCNU1, GCKR,
PTGFR, SKOR1, GJB3, LRRC53, PAX7, LYVE1, ARHGAP36, MEI1, GYPB, STRA8, NMUR1, SPMIP11, STX11, MLN, PLCZ1, SMLR1, TMPRSS6, TMPRSS3, XKR3, TUBA4B, LOC107986837, DNAAF1, MCHR2, BGN, CIMIP2C,
LITAFD, H3-7, GARIN6, RTL5, KASH5, STYXL2, STING1, IRAG2, WNT9B, NPIPB7, C6, REG4, NKX2-2, PCDHA8, ERVW-1, PVRIG, CPED1, FPR1, ARHGDIB, SLC22A16, PCDHB11, TMIE, NXPE1, RGS22, CDK5R2,
TBX3, MIP, CXCL16, PTP4A1, GOLGA6L4, TNFRSF14, EDAR, TAS2R3, PRAP1, TBC1D28, HCAR1, LRRC36, STAB1, G0S2, AKR1B10, DNAJB13, RGS13, CERKL, KLHL6, ALOX15B, SUN3, GPBAR1, NPAS4, C18orf63, MT1M,
DCSTAMP, MST1, CARNS1, PSORS1C2, PRRX1, ACKR1, NOX1, KLF4, CDH22, GALNTL5, NKX6-1, PHGR1, LMAN1L, GPR150, PCDHAC2, HPGDS, C22orf31, SLC17A2, GPR68, HTR1B, TBC1D10C, OLFML1, CYP4F22, MAMLD1, NUPR1,
IL40, IL19, PROK1, CHRNA1, KCNV1, GCNT3, KRTAP13-4, SDSL, PODN, PF4V1, ICAM5, NLRP11, BPIFC, CD34, IL37, NNMT, SMCO3, FGF7, TMEM184A, LANCL3, RTN4RL1, GAD2, TRAF3IP3, TIMM21, STOML1,
ANPEP, RASA4B, ZNF582, C22orf39, BAMBI, LRWD1, TRIP4, C6orf118, ZIM3, DNAAF11, FREM3, ETV7, CD200, LMOD1, CTTN, PHC1, SIGIRR, GPC5, ZNF230, MYBPC2, NXPH2, NECTIN3, SLC7A14, LRRC40, SOX3,
DDX60L, BDH2, DDX59, CCNB2, PARP2, H3C4, PDGFB, MAPRE1, CDC42BPA, PLXDC2, DCLRE1C, EDF1, MTTP, SAC3D1, LPCAT4, DUSP26, DEGS1, SLC37A4, TTI1, HSP90AB1, TCF7, PRRT1, ARGFX, MARCHF10, LDHD,
SPN, ADIRF, ADAM21, CACNA1I, AZU1, SFSWAP, CFAP251, PDPR, TNFRSF10D, TMEM200A, EVA1B, GSTT2, UBAP1L, HMGN5, SRRT, RAB13, EIF3A, SWI5, SERF1A, KIF4A, CHP1, HS1BP3, SPDYE5, ATPAF1, CDC14B,
HVCN1, SMIM7, LNP1, CUTC

Decreased expression (117):
- MBLAC1 (metallo-beta-lactamase domain containing 1)
- CXCL17 (C-X-C motif chemokine ligand 17)
- SOX21 (SRY-box transcription factor 21)
- CNTFR (ciliary neurotrophic factor receptor)
- GNG8 (G protein subunit gamma 8)
- CHRFAM7A (CHRNA7 (exons 5-10) and FAM7A (exons A-E) fusion)
- DES (desmin)
- GUCY2D (guanylate cyclase 2D, retinal)
- ARSI (arylsulfatase family member I)
- COL12A1 (collagen type XII alpha 1 chain)
- SPINT3 (serine peptidase inhibitor, Kunitz type 3)
- MAMDC4 (MAM domain containing 4)
- GPR179 (G protein-coupled receptor 179)
- CRB1 (crumbs cell polarity complex component 1)
- DNAH1 (dynein axonemal heavy chain 1)
- SLC35D3 (solute carrier family 35 member D3)
- KIF19 (kinesin family member 19)
- UCP1 (uncoupling protein 1)
- CATSPER4 (cation channel sperm associated 4)
- ABCA9 (ATP binding cassette subfamily A member 9)
- PDE6A (phosphodiesterase 6A)
- HES2 (hes family bHLH transcription factor 2)
- AQP4 (aquaporin 4)
- MUC5B (mucin 5B, oligomeric mucus/gel-forming)
- ALX1 (ALX homeobox 1)
- SCNN1B (sodium channel epithelial 1 subunit beta)
- CA7 (carbonic anhydrase 7)
- B4GALNT1 (beta-1,4-N-acetyl-galactosaminyltransferase 1)
- DAW1 (dynein assembly factor with WD repeats 1)
- PTAFR (platelet activating factor receptor)
- CSDC2 (cold shock domain containing C2)
- POU2AF3 (POU class 2 homeobox associating factor 3)
- ILDR2 (immunoglobulin like domain containing receptor 2)
- FAM209B (family with sequence similarity 209 member B)
- HGD (homogentisate 1,2-dioxygenase)
- HES4 (hes family bHLH transcription factor 4)
- ADORA2A (adenosine A2a receptor)
- PNPLA1 (patatin like domain 1, omega-hydroxyceramide transacylase)
- METTL3 (methyltransferase 3, N6-adenosine-methyltransferase complex catalytic subunit)
- HSPB8 (heat shock protein family B (small) member 8)
- C4orf36 (chromosome 4 open reading frame 36)
- ZNF717 (zinc finger protein 717)
- NOP2 (NOP2 nucleolar protein)
- UHRF1 (ubiquitin like with PHD and ring finger domains 1)
- ZNF599 (zinc finger protein 599)
- RWDD1 (RWD domain containing 1)
- NUCB1 (nucleobindin 1)
- PHF1 (PHD finger protein 1)
- COBL (cordon-bleu WH2 repeat protein)
- TRMT10C (tRNA methyltransferase 10C, mitochondrial RNase P subunit)
- MEX3C (mex-3 RNA binding family member C)
- RPS21 (ribosomal protein S21)
- TBC1D23 (TBC1 domain family member 23)
- LIN52 (lin-52 DREAM MuvB core complex component)
- ANKIB1 (ankyrin repeat and IBR domain containing 1)
- RETREG3 (reticulophagy regulator family member 3)
- CCDC82 (coiled-coil domain containing 82)
- TMOD4 (tropomodulin 4)
- PDZRN4 (PDZ domain containing ring finger 4)
- C5 (complement C5)
- ASAP1 (ArfGAP with SH3 domain, ankyrin repeat and PH domain 1)
- ERICH5 (glutamate rich 5)
- ACTG2 (actin gamma 2, smooth muscle)
- FOXJ1 (forkhead box J1)
- ANKLE1 (ankyrin repeat and LEM domain containing 1)
- TUBGCP4 (tubulin gamma complex component 4)
- NDUFA1 (NADH:ubiquinone oxidoreductase subunit A1)
- TESK1 (testis associated actin remodelling kinase 1)
- ANKUB1 (ankyrin repeat and ubiquitin domain containing 1)
- FBN1 (fibrillin 1)
- SLC7A7 (solute carrier family 7 member 7)
- AP1S2 (adaptor related protein complex 1 subunit sigma 2)
- VPS13B (vacuolar protein sorting 13 homolog B)
- HOMEZ (homeobox and leucine zipper encoding)
- CATSPERG (catsper channel auxiliary subunit gamma)
- SDF2L1 (stromal cell derived factor 2 like 1)
- NCAPH (non-SMC condensin I complex subunit H)
- HINT1 (histidine triad nucleotide binding protein 1)
- IBTK (inhibitor of Bruton tyrosine kinase)
- NLGN3 (neuroligin 3)
- TMT1B (thiol methyltransferase 1B)
- RAB36 (RAB36, member RAS oncogene family)
- ZNF524 (zinc finger protein 524)
- MORN1 (MORN repeat containing 1)
- RAN (RAN, member RAS oncogene family)
- YPEL4 (yippee like 4)
- ZNF518A (zinc finger protein 518A)
- FABP6 (fatty acid binding protein 6)
- NCBP3 (nuclear cap binding subunit 3)
- LIPE (lipase E, hormone sensitive type)
- PLEKHA7 (pleckstrin homology domain containing A7)
- TIMP3 (TIMP metallopeptidase inhibitor 3)
- MLST8 (MTOR associated protein MLST8)
- TAF2 (TATA-box binding protein associated factor 2)
- RNF130 (ring finger protein 130)
- CLPSL2 (colipase like 2)
- CSTPP1 (centriolar satellite-associated tubulin polyglutamylase complex regulator 1)
- MICAL2 (microtubule associated monooxygenase, calponin and LIM domain containing 2)
- LPAR2 (lysophosphatidic acid receptor 2)
- EIF5B (eukaryotic translation initiation factor 5B)
- CD37 (CD37 molecule)
- CDH18 (cadherin 18)
- CDK8 (cyclin dependent kinase 8)
- UTP15 (UTP15 small subunit processome component)
- FLT4 (fms related receptor tyrosine kinase 4)
- MAPK3 (mitogen-activated protein kinase 3)
- MACF1 (microtubule actin crosslinking factor 1)
- FOXRED1 (FAD dependent oxidoreductase domain containing 1)
- TMC5 (transmembrane channel like 5)
- IKZF5 (IKAROS family zinc finger 5)
- COA8 (cytochrome c oxidase assembly factor 8)
- PNO1 (partner of NOB1 homolog)
- USP3 (ubiquitin specific peptidase 3)
- RASGRF2 (Ras protein specific guanine nucleotide releasing factor 2)
- RAD51AP1 (RAD51 associated protein 1)
- DDX55 (DEAD-box helicase 55)
- NSMCE2 (NSE2 SUMO ligase component of SMC5/6 complex)
